SA-1458571
Homo sapiens, Enrichr library LINCS L1000 Chem Pert Consensus Sigs

Set type: genes differentially expressed after treatment with a drug or compound
Resource: https://maayanlab.cloud/sigcom-lincs/#/Download

Up-regulated or higher (248):
ACAT2, ACTA1, ACTB, ACTC1, ACTN2, ADAM10, ADAMTS1, ADGRG2, ADIRF, AKR1C2, AKR1C3, ALDH3A2, ALDH4A1, AMACR, ANXA11, ANXA3, ANXA6, APLP2, ARG2, ATP1A1, ATP1A2, ATP2A2, ATP5PD, AUTS2, BEX1,
BHMT2, BNC2, CA3, CALCA, CAPNS1, CARHSP1, CAV2, CCNB1, CCNG1, CD99, CDC25B, CDV3, CEACAM6, CERS2, CFI, CH25H, CHAC1, CHEK1, CKAP2, CKM, CKMT2, CLIC4, CNPY3, COA3, COL1A2,
COL9A3, COX6A2, CRYBG1, CSE1L, CSRP3, CST1, CUX2, CXADR, DES, DHRS2, DIP2C, DIRAS3, DKK2, DUOX2, EDNRA, EPN2, ERAP2, ETS2, F2RL1, FABP5, FAT4, FBN2, FBXL5, FHL1, FLI1,
FLRT3, GBP2, GDI2, GJA1, GNAS, GPX2, GPX3, GREB1, GRK5, GSTA1, GSTM3, GSTT1, HACD1, HAS2, HEBP2, HLA-C, HLA-F, HNRNPA2B1, HOXA10, HSPB8, ID1, ID2, ID3, ID4, IFITM1,
IFITM2, IFITM3, IGFBP4, IGFBP6, IL13RA2, IL32, IMPA2, IRS2, JAK1, JPT1, KCNJ15, KCNJ16, KLHL41, KLK11, KLK2, KLK3, KRCC1, KRT13, KRT18, KRT19, L1TD1, LAMB1, LAMC1, LAPTM4B, LARP1,
LDB2, LEPR, LGALS4, LIPG, LMCD1, LMNB1, LRRC2, LSM7, LYPLA1, MACF1, MAOA, MBNL2, MCL1, MECOM, MET, MFAP4, MID1, MME, MRPS16, MSRB2, MTCL1, MYBPC1, MYH2, MYH7, MYL1,
MYL2, MYL6B, MYOF, MYOT, MYOZ2, NCAPD3, NDUFB2, NEFH, NID2, NNT, NR0B1, NRIP1, NUDT11, NUP85, NXN, OLFML3, OPHN1, PARP4, PAXIP1, PCMTD2, PCP4, PDE4D, PDZK1, PELI2, PEMT,
PHLDA1, PITX2, PKIA, PLA2G2A, PLCB1, PPP1CA, PRKD1, PRKDC, PRKX, PRPSAP1, PRUNE1, PSMB9, RAB4A, RAD23B, RALB, RHOA, RHOB, RHOBTB3, RIDA, RPIA, RYR1, S100A10, SELENOP, SF3B3, SH3YL1,
SLC2A5, SLC35E2B, SLC3A1, SLN, SMARCE1, SMPX, SNX1, SORD, SOX17, SPARC, SPG11, SPINT2, STC1, STON1, SVIL, SYNPO2L, SYPL1, TACSTD2, TAF9B, TCEA2, TCF12, TFF1, TFPI, TFPI2, TGIF1,
TJP2, TMEFF1, TMEM230, TMPRSS4, TNNC1, TNNC2, TNNI1, TNNI2, TOP2A, TPM3, TSPAN6, TSPAN8, TTN, TUBB, UBA1, UBE2A, UCHL1, ULK2, URI1, WASF1, WEE1, XPO7, ZFAND5

Down-regulated or lower (243):
ABCG2, ABHD3, ABHD5, ACSL3, ADAM9, ADAMDEC1, ADAP2, ADAT1, ADH1B, ADORA3, AGAP1, AIF1, AMIGO2, ANO1, APLP1, AQP9, ASPH, ASPN, ATF3, ATP2B1, ATP6V0B, BCL2A1, BNIP3, BRD4, C4BPA,
CBR3, CCL13, CCL19, CCL20, CCL8, CCN3, CD163, CD36, CD44, CD83, CD86, CD9, CDK4, CFAP45, CHI3L1, CLDN8, CLIC2, COG2, COL10A1, COMT, COQ10B, CORO2A, CPA4, CPM, CRYBG3,
CSF2RB, CSPP1, CTDSP2, CTSL, CTSS, CXCL8, CYB5R2, CYBB, CYP11B2, CYP1B1, CYP27B1, DAAM1, DCTN2, DDIT3, DEPTOR, DHDDS, DIO2, DKK1, DLK1, DNAJB2, DNAJC6, DNMT1, DRC9, DUSP5, EEF1AKMT3,
EIF3G, EIF5A, EIF5B, ELF5, ENAH, ERGIC2, FAM171A1, FCER1G, FCGR2B, FCGR2C, FGL2, FOLR2, FOXC1, FOXJ1, FPR3, FSCN1, FTH1, GABRP, GAL, GALNT6, GAS6, GOLT1B, GPC1, GPM6B, GPNMB,
GPR137B, GREM1, GSDMB, GSDME, GUK1, HBD, HLA-DMB, HLA-DOB, HLA-DQA1, HMGCS1, HMOX1, HSPA1A, HSPA6, ICAM1, IDO1, IFIH1, IFNGR1, IGSF6, IL20RA, IL7R, INHBA, INSM1, IPO13, IQGAP2, ITGBL1,
JMJD6, KCND3, KCNN4, KCTD5, KDELR3, KLF13, LHFPL2, LIMS1, LITAF, LPAR1, LRRFIP1, LST1, LTF, LYPD3, LYZ, MAFG, MCOLN1, METTL1, MFAP5, MGLL, MICAL2, MICALL2, MMP12, MMP7, MMP9,
MREG, MS4A1, MS4A4A, MT1E, MT1F, MT1G, MT1HL1, MTHFD2, NAT1, NCALD, NCAM1, NCF2, NDRG2, NINJ2, NOTCH3, NPL, NTRK2, P2RY14, PAK6, PARP2, PDE2A, PDGFRL, PDLIM4, PDPK1, PECR,
PEG10, PEG3, PID1, PIP, PIP4K2C, PLA2G15, PLA2G7, PLBD1, PLEK, PLTP, PPOX, PRKAR2B, RAB11FIP1, RAB38, RAP1GAP2, RARRES1, RELN, RND3, RPS4Y1, RTN1, S100A7, S100A8, S100A9, SCGB2A2, SDC3,
SEC62, SERPINB7, SERPINH1, SGMS1, SLC15A3, SLC19A1, SLC1A3, SLC31A1, SLC31A2, SLC38A6, SLIT2, SMURF2, SOAT1, SORBS2, STEAP3, SULT1A1, TBC1D9, TBXA2R, TCN1, TFRC, TGFB1I1, TIMP3, TMC5, TMEM158, TMEM45A,
TNFRSF12A, TNFSF13, TOX3, TPPP3, TRIM2, TRPS1, TSFM, TSPAN31, TUBB2A, UGCG, UROD, VCAM1, VDR, VTCN1, ZNF281, ZNF394, ZNF586, ZNF91
